Organism: Rattus norvegicus
Source: Enrichr library DrugMatrix
Set type: genes differentially expressed in rat or human cells and tissues after a compound
Resource: https://ntp.niehs.nih.gov/drugmatrix/

Up-regulated or higher (296):
Cdkn1a, S100b, Vom2r40, Rgr, Apoa1, Isca2, Apobec1, Tnfsf12, Slpi, Or7a38e, Llph-ps1, Lgals1, Lsm5, Irf7, Prph, C2, Asic3, Atp5mf, Rhoc, Ciao2a, Slc7a9, Lrba, Manf, Ewsr1, RT1-Da,
Musk, Ssb, Bach1, Rps8, Clta, Capn9, Mrpl43, Vps51, Iqgap3, Ikzf5, Slc7a7, Aanat, Map2k5, Rbm3, Dapk1, Prf1, Dusp2, Hmgb1, Septin2, Mmp2, Fos, Inpp5f, Etfb, Selenop, Id3,
Cstb, Pecr, Eef1b2, Sap18, Fcgr3a, Clic2, Dpf1, Ca2, Nop10, Lage3, Papss1, Suox, Tceal8, Pld2, Selenbp1, Slk, Faap24, Mrps5, Gatad2b, Rps5, Mdh2, Capg, Npy, Glrx3, Khk,
Hmox1, Tnf, Fgl2, Psenen, Cfap298, C1qc, Amfr, Sms, Fcna, Tuba1b, Pcsk7, Ccn2, Pianp, Vipr1, Prpsap2, Hypk, Atp5mc1, Gldc, Anxa2, Rai14, Ppp1ca, Foxm1, Spp1, Rps7-ps20, Serpina3m,
Cks2, Ywhag, Mgmt, Slc6a11, Ctsh, Tacr1, Atp7b, Pabir1, Emc6, Nme2, C1qa, Farsb, Vcam1, Mrps35, Grn, Cyp1a1, Lamtor2, P2rx7, Dusp14, Mgst1, Cdh1, Cltc, Nme1, Tmem41a, Uqcrc2,
Btf3, Rps17, Cotl1, Stmp1, Crmp1, Rpl32, Sert1, Atp5f1c, Rpl6, LOC120101643, Ppm1f, Ncoa3, Adra1b, Ndufb8, Tpsb2, Lgals3, Idh3g, Smpdl3a, Tsc22d1, Pth2r, Anapc11, C1qb, Pcyt1a, Adam10, Eif3g,
Psmb4, Tacc3, Deaf1, Atp5po, Cnn2, Tmcc2, Sod1, Kti12, Fam117a, Ccng1, Ybx3, Lgals3bp, Mov10, Lyz2, Snrnp200, Dhrs1, Pcmtd2, Fcgrt, Arhgap8, Inhbe, H2az2, Mgp, Gpx3, Chst10, Zfp638,
Isg20l1, Cabp7, Pcolce, Nrbp1, Ybx1, Clec4a3, Sirt2, Nlgn2, Cavin3, Rps20, Net1, Atp1a3, Rpl29, Laptm5, Jun, Foxa3, Sars1, Eif3h, Ddx27, Tmem176a, LOC100910973, Smco4, Smad5, Fth1, Slc14a1,
Mif, RT1-DMb, Scn4a, Abtb2, Ca3, Acta2, Canx, Ran, Tpt1, Ptprn2, Gfra3, S100a10, Tnfrsf8, Cxcl12, Aven, Rpl13a, Myo9a, Ggh, Eif3a, Thpol1, Hmga2, Hmgn1, Ctse, Banf1, Mgat3,
Fabp4, Dohh, Sqor, Gdf15, Pkd2, Dnase1l3, Ndufs6, Glod5, Uqcrh, Atp5f1a, Eef1g, Mcpt1, Alpk3, Ppp4r3a, Pgap6, Orm1, Rpl35a, Rapsn, Ptpa, Col6a3, Usp2, Exoc3l4, Nipsnap3a, Gsta2, Kmt2b,
Pklr, Nap1l1, Grik5, Vamp2, Adra2b, Cyp1b1, Hspa5, Slc25a3, Gorasp1, Mmgt2, Adora3, Akap4, Nipsnap1, Gpnmb, Mag, Echdc2, Abhd14b, Ctla2a, Glul, Ccl6, Adora1, Nptxr, Plat, Pts, Arid2,
S100a9, Ctss, Oas1k, Gss, Baat, Capn15, Nudc, Cndp1, Tmem86a, Grm7, Slc6a18, Fam120a, Ccr5, Hpn, Pip5k1c, Prdx1, Ndufs2, Popdc2, Ibsp, Hmbs, Hal

Down-regulated or lower (304):
Rasa3 Lsm14a Ap1s2 Mki67 Hck Rere Lig4 Rnpep Plcl2 Rbm8a Itpa Tln1 Stk10 Prdx2 Dock8 Mkrn1 Rnasel Rpsa Arhgef18 Calm3 Il2rg Tbce Dpp4 Hp Unc93b1
Pik3cd Rpl10a Gle1 Rack1 Rpl23 Rab24 Resf1 Dynll1 Ip6k1 Polr2g Abtb1 Fcnb Septin1 Txnip Stradb Ebf1 Cnpy3 Nedd4l Zup1 H2ax Hp1bp3 Btg2 Hip1r Fmnl3 Tbca
Tyrobp B3GNT1 Ap2m1 Cops4 Incenp Cxxc5 Lcn2 Atp5mc3 Atosb Pitpnb Fbxo7 Rhog Alad Rb1 Nedd8 Chd3 Tmem131l Wtap Cenpt Prc1 Dus1l Il16 Hnrnpa1 Gmfg Lig1
Ldha Stat2 Cnppd1 Ncaph2 Tram1 Zfand6 Hnrnpm Ptpn6 Cdkn2c Tmed7 Ndel1 Urod Srgn Psmb3 Trim5 Sirt7 Osbpl9 Cdk1 Ucp2 Kif15 Map4k2 Igfbp5 Wbp2 Nop53 Nxt1
Sptbn1 Eef2 Arf5 Cd74 Ccdc47 Clk4 Mrpl18 Calm2 Hrg Trim28 Dek Ppp2r1b Ctnnbl1 Ctbp1 Ints14 Serbp1 Rps11 Fcmr Cox18 Sf3b2 Fnbp4 Serf2 Gusb Nudt16l1 Hspa8
Rps6 Smarcc1 Tmem14c S100a4 Ankrd13c Ptp4a3 Rpl10 Ceacam1 Ostf1 Strip1 Rbm10 Cpeb4 Alas2 Fem1b Arhgap45 Usp3 Mrfap1 Snx3 RGD1564906 Atp5mc2 Xpo1 Prkd2 Baz1b Cmtm7 Bcas2
Hmgn3 Pnrc1 Pi4ka Traf3ip3 Arap1 LOC685548 Mmp9 Cd53 Skap2 Lsp1 Ypel3 Use1 Plac8 Zfp36l2 Alox15 Ypel4 Ubqln4 Cd37 Hipk1 Fbxo11 Gripap1 Numa1 Fmnl1 Cdc42 Vdac2
Atp1b3 Stt3b Rps15 Rbm39 Xpo7 Cdip1 Uso1 Sltm Flna Msl2 Sit1 Kel Cyb561a3 Slc16a1 Spcs3 Gpsm3 Anp32e Adprs Ppp1r18 Rpl12 Atp6ap2 Tmed9 Pgls Vim Ddx54
Trak2 Prg2 Txn1 Furin Grk2 Cnot9 Ldhal1 Tubb4b Sft2d1 Stk38 Ppp1cc Nid2 Ywhah Actl6a Alox5ap Mob1a Cbfb Smim14 Stmn1 Dennd4b Macroh2a1 Tmpo Pum2 Copa Cept1
Mknk1 Tmem50a Pkib Ifrd2 Eif5 Cfl1 Sdcbp Fbxl5 Arhgap11a LOC366772 Etnk1 Rps19 Bloc1s2 Cdc25b Glcci1 Gclm Selenow Eif2s1 Ckap5 Wipf1 Lbr Tfrc Pan3 Tubb5 Kat2b
Hnrnpk Cnp Uba2 Anxa1 Mrpl28 Cnot10 Npm1 Dnmt1 Tcp1 Adgre5 Selenof Sub1 Plcg2 Top1 Cggbp1 Cd36 Ube2b Uhrf2 Rps3a Abi1 Polr1h Msrb1 Ppp1cb Arhgdib RGD1561181
Bst1 Rgs19 Lmo4 Hmgb2 Kifc1 Dstn Ankrd10 Rassf5 Syk Blk Cdv3l1 Stap1 Myadm Maf1 Rsad2 Tprg1l Pgk1 Arl5c Cnot8 Git2 Srsf5 Pgam1 Bnip3l Myh9 Pnrc2
Dennd5a Puf60 Tor1aip1 H1f0

Set: Carmustine-16 mg/kg in Corn Oil-Rat-Bone marrow-3d
